Organism: Rattus norvegicus
Source: Enrichr library DrugMatrix
Set type: genes differentially expressed in rat or human cells and tissues after a compound
Resource: https://ntp.niehs.nih.gov/drugmatrix/

Up-regulated or higher (288):
Furin Acsl4 Cd14 Smim7 Tsku Itih4 Iars1 Gclc Pnrc1 Spp2 Urah Timm10 Pacc1 Gadd45a Bzw1 Upb1 Pole4 G6pc1 Apcs Rpl10a RGD1564906 Xpc Fabp7 Rps19 Uox
Msmo1 Cox7b Psma4 Esd Rbm39 Tyrobp Mrpl9 Psma5 Tsc22d1 Rnaset2 Cstb Acaa1b Cdc42 Ppp1cb Lamtor2 Acox1 Sc5d Selenow Atp6ap2 Rnf10 Tbce Lmbrd1 Apoc1 Slc6a13 Gjb1
Cisd1 Sephs2 Slco1a1 Pah Scarb1 Eif4e Fabp1 Eif2s2 Ttc1 Snrnp25 Slc38a2 Psmb7 Cdk1 Gckr Rps6 Pip5k1c Clk4 Cops2 Rab5if Zfp36l1 Gspt1 Akr1d1 Mal2 C1h11orf58 Cyp51
Nudt7 Polg2 Lsm5 Vdac3 Lss Psph Hspe1 Hrg Babam2 Fcna Emc10 Ugp2 Cyp3a18 Pon2 Glyatl2 Retsat Vps29 Serpina3c Osbpl9 Pck1 Selenop Rps17 G3bp2 Stradb Rbis
Gsta2 Mtarc2 Ahcy Ldhal1 Hspb8 Atp5f1a Tm4sf4 Sult1b1 Icam1 Rnase4 Slc25a30 Hnrnpk Gars1 Camk1 Atp5po Acp2 Mgmt Uqcrh Serpina10 Ndufb8 Myh9 Cavin3 Gstm1 Gsta3 Hspa8 Jtb
Zdhhc16 Cdc50a Akr1c14 Trir Fetub Rad23b Mrfap1 Insig2 Optn Sts Acadm Tmed7 Ccl6 Tm9sf2 Ugt2b15 Otc Clec4f Reep6 Xylb C18h18orf32 Hsbp1 Mrpl11 Sub1 Macroh2a1 Rps8
Herpud1 Selenof Actr10 Pnrc2 C17h6orf62-ps1 Ran Adtrp Tmem97 Sult1e1 RGD1565889 Havcr1 Rps20 Tln2 Slc25a25 Rbm25l1 Avpr1a Ldha Npm1 Dstn Rab11a Cept1 Pigr Marchf6 Atp5pb Csde1
Ndufa5 Cdk11bl1 St3gal6 Alb Timm8a1 Nedd4 Glod5 Cdo1 Gnpnat1 Rnf139 Ddx6 Sult2a1 Pdk4 Tcp1 Pigu Cpt2 Pxmp4 Tspan12 Bola1 Lrpap1 Peli1 C4bpb Lactb2 Eef1b2 RGD1565157
Acat1 Dnajc12 Mterf4 Dgat2 Washc3 Tfam Kynu G0s2 Txn1 Ndufb7 Thada Cyp2c22 Fcgrt UGT1A6 Notch2 Itih3 Cib1 Tram1 Pfdn5 Sar1b Adipor2 Vmp1 Crot Rpl23 Prdx4
Tmem150a Cd302 Lcat Mrps7 Tsc22d3 Calm2 Egfr Bckdhb Hao2 Ubl3 Acaa2 Clpx Psmd6 Nsa2 Vdac2 Hmgcs1 Cycs Cp Tmem256 Enpp2 Cxhxorf38 Tprg1l Snrpel1 Pgcka1 Pttg1ip
Hacd2 Rida Slc34a2 Itpa Mrps5 Psmc1 Wbp1l Apoa5 Tacr1 Acadl Mpnd Spop Timcc Cyp17a1 Zfand6 Gclm Nfib Cdkn1a Idi1 Fam98a Psma6 Mvd Nptxr Hmgcr Stmn1
Mfsd2a Gk Yrdc Ces1c Xirp1 Tmem14c Ppp1r3c Psat1 Slc3a2 Slc39a8 Rpl32 Dab2ip

Down-regulated or lower (312):
Aadat, Abcb11, Abhd14b, Abtb2, Acadvl, Acly, Acox2, Acp3, Acsl1, Adh1c, Adh4, Adhfe1, Adora3, Aif1, Aifm1, Ak3, Akr1a1, Alad, Alas1, Alas2, Aldh3a2, Amfr, Ang, Ankrd46, Anp32a,
Aox1, Apoa1, Apoa2, Apoe, Arf5, Arg1, Arhgef19, Asgr2, Asic3, Atp5f1c, Atp5f1d, Atp5mc1, Atp5mc2, Atp6v0b, Azgp1, Banf1, Bkgd, Bri3, Bsg, Btf3, C1qbp, C1s, C3, C4bpa, Ca3,
Ca5a, Capn15, Ccs, Cebpa, Cela1, CES5, Cfi, Chdh, Chst10, Cideb, Cisd3, Clu, Cmpk1, Cnn3, Cnppd1, Comt, Copb2, Cope, Cops9, Copz1, Cpb2, Ctdsp1, Cth, Ctsh, Cxcl12,
Cyb5a, Cyp1a2, Cyp2a2, Cyp2c11, Cyp2c6, Cyp2e1, Cyp2f4, Cyp3a23-3a1, Cyp4f6, Cyp7a1, Cyp8b1, Dcxr, Ddc, Degs1, Depp1, Dhrs1, Dhtkd1, Dnajc3, Dnase1l3, Dnpep, Dpyd, Dpys, Dus1l, Dusp2, Echdc2,
Eif5, Emc3, Enpp3, Erp29, Ethe1, F10, Faap24, Fads1, Fads2, Fah, Fahd2a, Fbxw5, Fgb, Fkbp1a, Fmo1, Fmo3, Fmo5, Fth1, Fzd5, Gamt, Gbe1, Gc, Gcgr, Gchfr, Gdf15,
Gmppa, Gnmt, Grhpr, Grn, Gstt1, Gstt3, Gys2, Haao, Hacl1, Hand1, Hcfc1r1, Hmga2, Hoga1, Hp, Hpn, Hsd17b10, Hsd17b2, Hsd17b6, HSD3B, Hspa5, Hypk, Iah1, Ibsp, Id3, Igfbp3,
Inmt, Isca2, Ivd, Kat2b, Katnbl1, Kcna2, Kdelr2, Khk, Klkb1, Kmt2b, Lipc, Lman1, LOC679725, Lrp1, Lsr, Lypla1, Manf, Map2k5, Mat1a, Mbl1, Mcee, Mdh2, Med23, Mgat2, Mgat3,
Mgst1, Mif, Mpc1, Mpst, Mrps25, Mrps35, Msrb1, Mst1, Ncln, Ndufa3, Ndufs2, Ndufs7, Nipsnap1, Nipsnap3a, Nit1, Nme3, Npc2, Nr1h3, Nr3c1, Nrep, Nsdhl, Numb, Orm1, Os9, Osgin1,
P4hb, Pabir1, Pbld1, Pccb, Pdia3, Pdia5, Pdk1, Pecr, Pemt, Pfkfb1, Pgam1, Pgap6, Pgk1, Pkig, Pklr, Pld2, Plg, Polr2i, Pon1, Popdc2, Ppdpf, Ppp1ca, Ppp4r3a, Prdx1, Prelid1,
Proc, Prph, Psmb10, Psmb3, Psmb4, Psmd13, Psmd2, Psme4, Ptgr1, Pts, Puf60, Pyroxd2, Rack1, Rarres2, Rbm8a, Rbp1, Rdh7, Rexo2, RGD1561181, Rmnd5a, Rnf19a, Rpl10, Rpl12, Rpl29, Rpl39,
Rpl6, Rps11, Rps15, Rrp7a, Scp2, Sdc2, Sdf2l1, Sdhb, Sdhd, Selenbp1, Serp1, Serpina3m, Serpina3n, Serpind1, Sert1, Sigmar1, Slc10a1, Slc22a18, Slc22a7, Slc37a4, Slc38a3, Slc39a4, Slpi, Smad5, Smpdl3a,
Snw1, Spcs3, Sqor, Srd5a1, Ssr2, Stac3, Sult1a1, Swi5, Taldo1, Tcea3, Thnsl2, Timm13, Timm21, Tmbim6, Tmed10, Tmem176a, Tmem205, Tmem248, Tmem53, Tmub1, Tnfrsf9, Tpsb2, Tpt1, Trappc1, Tspan31,
Tst, Ugdh, Unc5a, Uqcc2, Use1, Uso1, Vkorc1, Vps51, Vrk3, Vtn, Wdr83os, Ywhag

Gene list: Lovastatin-450 mg/kg in Corn Oil-Rat-Liver-0.25d
